Organism: Rattus norvegicus
Source: Enrichr library DrugMatrix
Set type: genes differentially expressed in rat or human cells and tissues after a compound
Resource: https://ntp.niehs.nih.gov/drugmatrix/

Up-regulated or higher (304):
Abat, Abcc2, Abcc3, Acat1, Acly, Acox2, Acsl1, Acsl3, Acss2, Acta2, Adi1, Adora3, Adra2b, Adtrp, Ahcy, Akr1c14, Akr1d1, Aldh3a2, Aox1, Apcs, Apoa1, Apoa2, Asgr1, Atf3, Atosa,
Atp5mc2, Atp5mf, Azgp1, Bag3, Bkgd, Bpnt1, Brd2, Bsg, Btg2, C2, C4bpb, Calm2, Canx, Cbs, Ccnl1, Ccs, Cd14, Cdh17, Cebpa, Cept1, Ces1e, CES5, Chchd3, Chka, Chmp5,
Chordc1, Chpt1, Cidea, Cldn3, Clk4, Clu, Cox7b, Cp, Cpa1, Cpb2, Cpped1, Crem, Crot, Ctsl, Cxcl9, Cyb5a, Cycs, Cyp1a1, Cyp1a2, Cyp2c11, Cyp2c6, Cyp3a18, Cyp3a23-3a1, Cyp3a9, Cyp51,
Dapk1, Ddc, Depp1, Dhtkd1, Dio1, Dlat, Dnajc3, Dstn, Dusp3, Dusp8, Ebp, Ebpl, Echdc2, Eci3, Egf, Egr1, Eif5, Enc1, Enpp3, Ephx1, Ethe1, Faap24, Fasn, Fbxw5, Fdft1,
Fgf9, Fh, Fkbp11, Fmo3, Fos, Ftcd, Gabarap, Gadd45a, Gamt, Gck, Gckr, Gclc, Gclm, Glod5, Gnai3, Gnpnat1, Gpnmb, Grhpr, Gsta2, Gstm1, Gsta3, Gstt3, Gucy1b2, Havcr1, Herpud1, Hhex,
Hibadh, Higd2a, Hmgcr, Hmgcs1, Hmox1, Hnrnpm, Hprt1, Hrg, Hsd17b12, Hsd17b2, HSD3B, Hspa8, Hspb8, Hspe1, Icam1, Idi1, Ier2, Ifrd1, Il1rap, Inhbe, Inmt, Irak1, Irf2bpl, Jun, Junb,
Kcna2, Kctd4, Klf6, Pnp, Kmo, Kti12, Lamp1, Ldhal1, LOC120102456, LOC302085, Lurap1l, Lyplal1, Mal2, Manba, Maob, Map2k5, Mbl1, Mgst1, Mif, Mrpl15, Mrps33, Msmo1, Mst1, Mtus1, Ndel1,
Ndufb11, Nedd8, Nfe2l2, Nlgn2, Nme1, Nme2, Nnt, Nptxr, Nqo1, Nsdhl, Orm1, Os9, Osgin1, Otc, P4hb, Pabir1, Papolb, Park7, Parp16, Pawr, Pcbp1, Pcca, Pdcd2, Pdk4, Pdlim1,
Pecr, Pef1, Perp, Pgam1, Pgcka1, Pgk1, Pgrmc1, Pigr, Pklr, Plaat3, Pld2, Plin3, Plk2, Pnrc1, Pon2, Ppm1b, Ppp4r3a, Prdx1, Prelid1, Psma1, Psma5, Psmb2, Psmb7, Psmd2, Ptgr1,
Rab11a, Rab5if, Rack1, Rasl10b, Rassf1, Rbp1, RGD1561181, RGD1564906, RGD1565157, Rnaset2, Rnf130, Rnf139, Rpl10, Rpl29, Rps20, Rpsa, Sar1b, Sc5d, Sccpdh, Sdcbp, Sdf4, Sec11a, Sec11c, Secisbp2l, Selenof,
Selenop, Sephs2, Serp1, Serpina10, Serpina3c, Serpina3n, Serpind1, Shfl, Skic8, Slc19a2, Slc22a18, Slc25a25, Slc38a2, Slc39a4, Snrnp25, Spcs3, Srsf11, Ssr2, St3gal6, Stbd1, Stip1, Suclg1, SULT1C1, Sult1e1, Tfrc,
Tgif1, Timm10b, Timm8a1, Tm4sf4, Tmed2, Tmed9, Tmem134, Tmem14c, Tmem205, Tmem254, Trib1, Tsc22d3, Tsku, Tspan12, Ube2b, Ubqln1, UGT1A6, Ugt2b15, Uqcrc2, Vdac2, Vdac3, Vkorc1, Vmp1, Vtn, Ywhah,
Zfp36, Zfp36l1, Zfyve21

Down-regulated or lower (296):
A2m, Abcc6, Abhd14b, Abi1, Acaa2, Acadl, Acadm, Acads, Acadvl, Acox1, Acsm2, Adh1c, Akap4, Akr7a3, Alad, Alas2, Alb, Amacr, Amfr, Ang, Apoa5, Apoc1, Apoe, Arap1, Asgr2,
Asic3, Aspg, Atp5mc3, Atp6ap2, Atp6v0b, Avpr1a, Baat, Bach1, Bet1, Bzw1, C13h1orf115, C1qb, C1qbp, C3, C9, Ca3, Cavin3, Ccl6, Cd302, Cd63, Cdc42, Cdc50a, Cdo1, Cdv3l1, Cela1,
Cfi, Cib2, Cideb, Cisd1, Cisd3, Clp1, Coa5, Col18a1, Comt, Cox7a2l, Cpt1a, Creg1, Creld2, Csrp1, Ctdsp1, Cth, Cul3, Cxxc5, Cyp17a1, Cyp2a2, Cyp2c22, Cyp2e1, Cyp4f6, Dab2ip, Dcxr,
Ddx1, Dexi, Dhrs1, Dpys, Echs1, Eef1b2, Eef2, Egfr, Eif2s1, Eif4a1, Eif4g2, Emc6, Enpp2, Erp29, Etfb, F10, F5, Fabp1, Fabp7, Fads2, Fam98a, Fbp1, Fcf1, Fcgrt, Fcna,
Fetub, Fgb, Fmo1, Fth1, G6pc1, Gars1, Gbe1, Gc, Gjb1, Gk, Glul, Glyatl2, Gnb1, Gne, Gnmt, Gspt1, H1f0, Hadh, Hal, Hao2, Hectd1, Hp, Hpn, Hsd17b10, Hsd17b6,
Ibsp, Id3, Itih3, Itih4, Kat2b, Kdelr1, Kdelr2, Khk, Kynu, Lamtor1, Larp4b, Lcat, Ldha, LOC100125365, LOC120101643, LOC685548, Lrp1, Lrpap1, Ltbp4, Marchf6, Mat1a, Mat2b, Mdh2, Mfsd2a, Mgat3,
Mgat4b, Mpp1, Mrpl28, Mrps12, Mrps24, Mrps35, Mrps5, Msrb1, Mtarc1, Myd88, Ndufa3, Ndufa5, Ndufb8, Ndufs7, Nedd4, Nit1, Nr0b2, Nrep, Nsun2, Pah, Palmd, Pck1, Pcsk7, Pdia3, Pdia5,
Pemt, Pfdn1, Pfdn5, Pgap6, Plac8, Plau, Plbd2, Plcg1, Plg, Plpp3, Pc, Polr2i, Pon1, Ppa1, Prdx2, Prg2, Prkd3, Prodh1, Prodh2, Prph, Psma4, Psmb3, Psmb4, Psmc2, Psme4,
Psmg1, Pts, Pttg1ip, Pxmp2, Pxmp4, Qprt, Rab17, Rab29, Rarres2, Rbis, Rcl1, Rdh7, RGD1565889, Rhot1, Rida, Rmnd5a, Rnase4, Rnf10, Rpl10a, Rpl18, Rpl23, Rpl32, Rpl35a, Rpl6, Rps10,
Rps15, Rps17, Rps19, Rps3a, Rps6, S100a9, Samm50, Sars1, Scarb1, Sdc2, Sdf2l1, Sdhb, Sds, Selenow, Serf2, Serpina11, Serping1, Sert1, Sf3b2, Slc22a7, Slc27a2, Slc38a3, Slc66a2, Slc6a13, Slco2b1,
Slpi, Smad5, Smim14, Sparc, Spp2, Sptbn1, Srrm2, Stac3, Stat2, Stat3, Stmp1, Sult1a1, Sult2a1, Swi5, Tbca, Tln2, Tm9sf2, Tmcc2, Tmed7, Tmem147, Tmem150a, Tmem176a, Tns1, Tpt1, Tram1,
Trappc1, Trim28, Tsc22d1, Tst, Txn1, Tyrobp, Ube2z, Ubl4a, Ugp2, Upb1, Uqcc2, Urah, Use1, Usp3, Usp5, Wbp1l, Wbp2, Wfdc2, Xpo7, Ypel3, Zfand6

Set: Sertraline-210 mg/kg in Corn Oil-Rat-Liver-5d
